Organism: Homo sapiens
Source: Enrichr library LINCS L1000 Chem Pert
Set type: genes differentially expressed after treatment with a drug or compound
Resource: https://clue.io/

Up-regulated or higher (97):
NUDT2, PRDM2, PCNA, ATP6V0B, ZZEF1, DDX18, COL4A3, TALDO1, TCP10L3, LGI1, HUWE1, ZSCAN12, ZNF787, POLR1HASP, ULK2, ZNHIT3, IL27RA, ZNF93, CDC14A, ABR, ZPBP, HUS1, ZNHIT6, RPA1, RAB11FIP2,
PREPL, TERF1, MTHFD2, ZNF783, TANC2, PLXNB2, COPZ1, ZNF84, CPNE6, ITGA2B, SOS2, ZSCAN16, RPS6KB1, RREB1, IDUA, ITGB1BP1, NBR1, IDH3B, HNRNPH3, COX7B, BCAR3, IL16, CLIP1, ATP5MJ, ADD3,
TM9SF1, SULT1E1, IFT81, KAT8, ZNRF4, DTX2, CUL4B, TJAP1, RAB14, UBE3C, NR4A3, UBR7, ZNF79, PTMA, PHKA1, CEP104, GRIK1, PWP1, CFAP68, WNT7A, ITPR1, IGHMBP2, ITIH4, NPRL3, NR4A2,
ZZZ3, AKAP13, CSGALNACT2, ZRSR2, KDM4A, ZYX, DCSTAMP, ABCF2, ZNHIT1, ZP2, ALOX5AP, ARHGEF18, PGAM1, PPIA, ZNF839, POU4F2, RASGRP2, DBI, DDX4, ENTREP3, NDUFS3, KIAA0509

Down-regulated or lower (42):
ABCC3, AKR1C1, APMAP, ARTN, ATF4, ATP5PD, ATP6V0E1, ATP6V1C1, BCAT2, C6orf62, CASKIN2, CASP10, CCL5, CCND3, CDC14B, CDC42, CGREF1, CHI3L1, COL8A1, CSTF1, DENR, DLG3, DNAH17, DPYSL3, DTNB,
E2F4, EHMT1, ERG, FGFR2, GATA3, GNG5, GPRASP3, HADHA, HEATR1, HLA-DRA, KIR3DL1, MTERF3, MYLK, PRY, SEC61A2, SNTB2, WNT6

Gene list: CPC017 A549 6H-gibberellic acid-10.0
